Silenced gene: SLC18A2
Species: Homo sapiens
Database: CM4AI KOLF21J CRISPRi Gene Perturbation Atlas, Harmonizome

Up-regulated genes (248):
AASDHPPT, ABCB11, ABCD2, ACSL5, ACSM5, ADGRB3, ALDH3B1, ANKRD55, ASH1L, BOLA2, BPIFB1, BTBD16, C1QTNF9B, C2CD4D, C3, CABP7, CACNA1S, CACNB2, CCDC116, CCDC38, CCL3L3, CCL5, CCNE1, CD300LG, CDCP1,
CDH1, CDH10, CDKN1C, CEACAM16, CEACAM8, CELF6, CES4A, CFAP58, CFAP65, CHRNA6, CLDN22, CLEC12A, CLEC4G, CLN8, CLRN2, CLTRN, CNDP1, CRACD, CRB1, CRH, CSF1R, CT55, CYP26B1, CYP2A7, DDX31,
DEFB131B, DGKK, DLGAP1, DLK1, DMBT1, DQX1, ENTHD1, EP400, EXOC3L1, FABP3, FAM86B2, FIBIN, FNBP1L, FNDC9, FYTTD1, GAGE10, GBP3, GCSAM, GGT5, GJB5, GK3, GLS2, GNG13, GPAT2, GPR61,
GPR83, GPRC6A, GPRIN2, GRIN3B, HAO2, HAS2, HBG2, HCRT, HIGD1C, HNF4A, HTRA4, ICAM4, IGFL4, IKBKG, IL19, IL4I1, IL6, IMPG1, INMT, IRAG2, IRX1, ISM2, KCNK4, KCNV1, KLHL6,
KLHL8, KLK12, KLK15, KLK4, KNG1, LAIR1, LAMA5, LBHD1, LCN9, LCT, LGALS14, LGALS4, LGMN, LIPK, LIX1, LOC124900192, LRRC46, LRRC61, LRRC63, LRRC71, LST1, LY6H, MB, MED9, MMP19,
MOBP, MPIG6B, MPZL1, MRLN, MROH2A, MRPS27, MTNR1B, MUSTN1, NCOA5, NEURL3, NFILZ, NHLH1, NLRP14, NLRP9, OPTC, OR10A4, OR2A14, OR3A1, OR5B21, OR9H1, OSR2, P4HTM, PAGE4, PARVB, PAX3,
PAX5, PCARE, PCDH20, PCDHAC1, PCDHGA9, PDE9A, PECAM1, PET117, PGBDF, PI16, PKD2L1, PLA2G4C, PLEKHA5, PNLIPRP2, POU3F2, PRAM1, PRLHR, PRLR, PRM1, PRR20G, PRR29, PRRX1, PRSS54, PSD2, PSORS1C1,
PTGER1, PTPRG, PYM1, RAD9B, RANBP17, RELN, RHOXF2, RORB, RORC, RPIA, RPS6KA3, RSPO3, RUFY4, RYBP, S100P, SAMD7, SAMM50, SERPINB1, SERTAD4, SGCG, SGSM1, SH3PXD2A, SIX5, SLC20A2, SLC37A2,
SLC39A4, SLC46A2, SLC49A3, SLC6A3, SMIM40, SMPD3, SMYD1, SPAG6, SPDYC, SPINK14, SPON2, SRARP, STAB2, STKLD1, TBC1D24, TBC1D3L, TBC1D4, TBC1D5, TBX1, TEX12, TEX13D, TFG, TGM2, TH, THRSP,
TIAM1, TLR1, TMEM202, TMEM31, TMIE, TREH, TRIM17, TRIM77, TRMT5, TRPV5, TSGA10, TSSK4, TUBB8B, TXNDC8, UPK1B, UPK3A, UPK3BL2, WWC2, ZAR1, ZBED6, ZC3H12D, ZNF296, ZNF484
